Organism: Homo sapiens
Source: Harmonizome dataset CM4AI KOLF21J CRISPRi Gene Perturbation Atlas
Set type: gene perturbation
Association: gene-gene perturbation associations by differential expression of gene A following perturbation of gene B
Measurement: gene expression by RNA-seq

Increased expression (231):
PVRIG, TAL2, ANXA9, LRRC19, LRRC56, CNTFR, NME8, HKDC1, CALHM2, CXCR4, RASD2, GPR12, TMIGD3, FER1L6, C7orf78, BMX, TRIM74, LMNTD2, CIMAP1D, RNASE6, PRODH, BRINP3, AKR1C2, PRELP, LRRIQ4,
TMEM176B, GIP, CLEC12A, ANKRD34A, GJA5, TMEM121, MRO, OXT, BHMT2, SPINT3, FAM3D, TRIM10, DNASE1L3, MGAM2, STRA8, ZNF716, SLC22A13, PTH2, PAX8, GALR3, SKOR1, C9orf152, CLEC19A, OR2B6, C8orf74,
SLC35G5, EPPIN, SLC30A2, DRGX, SPMIP2, RHCG, OTOR, FMOD, TMPRSS4, RDH8, GCSAM, ABCA9, CNTN6, VN1R1, MYH1, VGLL2, MYMK, TENT5D, UPK3BL1, TAFA3, CIROP, CABCOCO1, TBXT, FAM237B, DYNAP,
OR13H1, MOV10L1, TLR6, SIM2, GOLGA7B, PTP4A1, THPO, DSG1, TEX101, FOXD1, MIP, SPDYC, GJD2, GDF7, GDF9, CLEC17A, ATP2B3, CACNG2, OVOL1, CCR7, CCR3, RS1, MYL4, GSDMC, IER5L,
LCN9, IL12A, STAB1, GRK7, C11orf91, C11orf97, ARR3, SUN3, TECRL, GRAPL, RTN4RL1, TRPM1, POTEI, ROM1, MST1, SCN3A, EPX, SPATA31A1, WFDC9, SIGLEC15, SYNGR4, PRSS33, ALDH3A1, ERVV-1, MB,
VMO1, LY6G6C, NT5DC4, CRYBA1, SULT2A1, PAGE4, SCN10A, ENTPD3, FOXE3, TBX1, IHH, ITGB3, OR2H1, PRR22, CD3E, GPRC5A, DBH, EBI3, PSD2, MSANTD1, BOLA2, APOA5, DAW1, FAM81B, CTRB2,
C5AR1, BMP2, NEFM, APOBEC3F, SNAPIN, DCTN2, CD38, CHD6, TRMT13, KIZ, PHYHD1, TUT4, SLC25A23, NKRF, RBM34, CACNA2D4, EMILIN1, HTRA3, ART5, KDM3A, NDUFA7, FAM217B, AKNA, GADD45A, HSPA1L,
PRPF4, TMEFF1, CD52, PUS1, RNF38, MEAF6, GTF2IRD2B, TXNIP, UPK1B, OXTR, C6orf120, BRD4, TCIRG1, ACOT12, HMX2, ZFAND5, LBR, SPART, VPS52, TMEM18, LIN7B, AKR1B1, SEC13, SLC4A7, MDH1B,
SLC22A3, FKTN, PJVK, NDUFB2, DDX20, ARMCX1, ST8SIA6, WNK1, PSMB7, IL17D, GPR155, GRIN2C, NPY5R, C14orf93, PRR16, ZNF267, BPNT1, PER2, TIGD4, CFAP70, RPP38, RPS12, EIF3E, RAB2A, CLDN11,
FOXO3B, CKS2, SPECC1L, FNDC10, NDUFAF3, C6orf62

Decreased expression (108):
ACSL6, RNF187, GUCY1B1, SYT10, AGMAT, OPRM1, LYNX1, C2orf80, TMEM82, PCDHA5, SLC22A7, CYGB, IRX1, DEPP1, C6orf52, RSPH4A, C1orf167, MEOX2, TLE6, TMEM229A, LOC390937, NKX3-1, TMEM190, AKAP3, SLC26A4,
IZUMO3, RIMBP2, C10orf90, CSPG4, RIBC2, IL11, LOC124902436, PLET1, CRYBB3, CDHR2, OR56A3, CFP, FYB2, UPK2, KCNK7, SREBF2, BST1, SLC4A10, CIZ1, TNKS2, PPP1R15A, GK5, NOA1, PHACTR4, TRMO,
CENPVL3, DCAF4, TONSL, LZTS2, CARF, INVS, ETFDH, SNAP91, PAPPA2, IGSF23, TLR2, TMEM221, CEACAM19, RSRC1, TJP3, NRARP, ZNF28, RAB40A, DACT3, TMEM233, CLIC2, SCN7A, RIPPLY2, POLN, IFT80,
NFAT5, RAB3GAP2, CHRAC1, EHBP1L1, ZNF350, SHISA4, NME9, ZNF354B, TINCR, CATSPER4, CBLN1, AURKC, SCN1B, DEF6, CFAP144, PODXL, IL1RAPL2, PSME3IP1, TRIM46, PHF11, RIOK2, RIC3, ADAR, ZNF415, AGPAT4,
NUDT5, C1orf210, ZMAT4, TAMALIN, ZNF623, BST2, MOAP1, BRME1

Set: ECSCR
endothelial cell surface expressed chemotaxis and apoptosis regulator. The protein encoded by this gene is primarily found in endothelial cells and blood vessels, where it is involved in cell shape changes and EGF-induced cell migration. It can enhance the activation of vascular endothelial growth factor receptor-2/kinase insert domain receptor and also promote the proteolysis of internalized kinase insert domain receptor. This gene may play a role in angiogenesis-related diseases. Alternative splicing results in multiple transcript variants. [provided by RefSeq, Jun 2014] (NCBI Entrez Gene Database, 641700)
